CPC005 MCF7 6H-trimeprazine tartrate-10.0
Homo sapiens, Enrichr library LINCS L1000 Chem Pert

Set type: genes differentially expressed after treatment with a drug or compound
Resource: https://clue.io/

Up-regulated or higher (11):
- CASKIN2 (CASK interacting protein 2)
- AMZ2 (archaelysin family metallopeptidase 2)
- ATP6V1E1 (ATPase H+ transporting V1 subunit E1)
- CACYBP (calcyclin binding protein)
- HLTF (helicase like transcription factor)
- NRG1 (neuregulin 1)
- CHRNG (cholinergic receptor nicotinic gamma subunit)
- DSG2 (desmoglein 2)
- CDKN2A (cyclin dependent kinase inhibitor 2A)
- NOTCH1 (notch receptor 1)
- CRB1 (crumbs cell polarity complex component 1)

Down-regulated or lower (5):
CASP1, ITGA2B, PPFIBP2, PPIA, SSTR3
